Organism: Homo sapiens
Source: Harmonizome dataset Carcinogenome Chemical Perturbation Carcinogenicity Signatures
Set type: small molecule perturbation
Association: gene-small molecule perturbation associations by differential expression of gene following small molecule perturbation
Measurement: gene expression by L1000 assay

Increased expression (40):
- ABCC5 (ATP binding cassette subfamily C member 5)
- CSK (C-terminal Src kinase)
- HERC6 (HECT and RLD domain containing E3 ubiquitin protein ligase family member 6)
- E2F2 (E2F transcription factor 2)
- DYNLT3 (dynein light chain Tctex-type 3)
- ATP11B (ATPase phospholipid transporting 11B (putative))
- NMU (neuromedin U)
- RPP38 (ribonuclease P/MRP subunit p38)
- NR1H2 (nuclear receptor subfamily 1 group H member 2)
- UBQLN2 (ubiquilin 2)
- NANOS3 (nanos C2HC-type zinc finger 3)
- DYRK3 (dual specificity tyrosine phosphorylation regulated kinase 3)
- STIMATE (STIM activating enhancer)
- LCN2 (lipocalin 2)
- ABHD6 (abhydrolase domain containing 6, acylglycerol lipase)
- SNAP25 (synaptosome associated protein 25)
- MOK (MOK protein kinase)
- DCUN1D4 (defective in cullin neddylation 1 domain containing 4)
- PAF1 (PAF1 component of Paf1/RNA polymerase II complex)
- HSPA1A (heat shock protein family A (Hsp70) member 1A)
- LPAR2 (lysophosphatidic acid receptor 2)
- GFOD1 (Gfo/Idh/MocA-like oxidoreductase domain containing 1)
- TIAM1 (TIAM Rac1 associated GEF 1)
- DENND2D (DENN domain containing 2D)
- GPATCH8 (G-patch domain containing 8)
- HMGN3 (high mobility group nucleosomal binding domain 3)
- CHEK2 (checkpoint kinase 2)
- NOSIP (nitric oxide synthase interacting protein)
- ANO1 (anoctamin 1)
- CEP57 (centrosomal protein 57)
- DIRAS3 (DIRAS family GTPase 3)
- GSTK1 (glutathione S-transferase kappa 1)
- EDN1 (endothelin 1)
- EVI2B (ecotropic viral integration site 2B)
- RIGI (RNA sensor RIG-I)
- COL9A2 (collagen type IX alpha 2 chain)
- CALY (calcyon neuron specific vesicular protein)
- PLSCR3 (phospholipid scramblase 3)
- TCEAL4 (transcription elongation factor A like 4)
- TUBA4A (tubulin alpha 4a)

Decreased expression (25):
CCNB2, RALA, IARS2, LDHD, YTHDF1, ZNF586, DHRS7, PCCB, ADI1, HERPUD1, MTFR1, FGFR4, ARID5B, ZMIZ1, EIF5, EGF, BIRC2, RPS6KA1, PSG7, GNA11, RBM15B, ITGB1BP1, TRAPPC6A, XPO7, VEGFB

Gene list: CRCGN012_HEPG2_24H:B23
4,4'-oxydianiline 2.52 um perturbation at 24 h in HEPG2 (Carcinogenome)
